Organism: Homo sapiens
Source: CM4AI KOLF21J CRISPRi Gene Perturbation Atlas, Harmonizome

Up-regulated genes (200):
S1PR1 A2M SPMIP10 KLRF1 B4GALNT2 MEF2B ZNF701 IYD WWOX AQP10 AQP8 PCDHGA12 CD68 RNF19B ATP2B3 DCST2 TMEM82 IZUMO1 ALX3 CCNL2 IMPG2 TXLNB OVOL3 RPS27L MS4A4A
FNDC8 GLIPR1L2 ZNF592 DAND5 PHYHD1 TPPP2 CATSPERT CCDC83 VMO1 PLA2G2C TMOD1 MYO7A PXT1 EVPLL P2RY2 MUC7 VDAC1 SLAMF6 POPDC1 WEE2 KCTD4 PRR22 ASMTL PTX3 DES
ADAP1 PROK2 CELA2A LYPD5 NPBWR1 TTLL13 SHLD3 CCDC70 TMEM63B NEU4 THRAP3 BTBD16 OTP DDX47 LMNTD1 C10orf90 GDPD4 PAX6 FABP12 TMPRSS15 GNG12 TELO2 PABPC1L2A COL6A5 MYOCOS
FGD2 ANKRD63 TRPM5 SCN8A MINDY4 NCKAP1L SH3GL1 GMPR2 DGAT2L6 EVA1B SLC28A1 PGF ZMIZ1 GLYATL1B IL1R1 SMKR1 SLC2A6 MYRF GPR50 C11orf52 CNTF HEY1 TFPI NPIPB15 CD96
KNOP1 SERPINA11 GYS2 APOB CAMK2B TGM2 KIAA0930 ACOX2 TGM6 RFPL2 ZCCHC18 GPR78 CLEC7A OR2A1 OR51I2 PCDHGA7 CLEC14A NPIPB4 SLC22A7 REEP6 CYP2D6 OR2J3 GPR153 RBBP8NL PDE1B
CD52 CD1D SAYSD1 SLC22A6 GPR20 APOBEC3H ANAPC2 OVGP1 KNG1 DNAH8 ART1 TIMM23 CLEC18B OR2A12 IL9R CDH22 ADGRE3 CFL1 GRAP2 PLCG1 IFIT2 DEFB134 PRAM1 SOWAHB TBC1D26
GOLGA8K CARD9 SCNN1B GBX2 THEM6 SPATS1 TUBGCP2 MMEL1 ZFP92 MZT1 NCMAP SLC22A25 CD70 ZNF467 CNGB1 CHRM4 ANKS1A GDPD3 ARHGDIG CELF6 XRCC4 NAT16 MMRN2 GCOM1 ALDH1A1
ANLN SLC28A3 ADCY4 LPAR1 RGS4 SPATC1 DEUP1 RHOXF2 LOC122539214 NEK7 KLK11 ANGPTL8 CABP4 ZPLD1 MIXL1 MPZL2 SCGN ANKFN1 ACTG2 TNFSF9 GOLGA8Q HIC1 SACK1A NANOS3 SPINK1

Silenced gene: FAM171A2
